# flupentixol-5307

Organism: Homo sapiens
Source: Harmonizome dataset CMAP Signatures of Differentially Expressed Genes for Small Molecules
Set type: small molecule perturbation
Association: gene-small molecule associations by differential expression of gene following small molecule perturbation
Measurement: gene expression by microarray

Increased expression (99):
- CDK3 (cyclin dependent kinase 3)
- EFNA3 (ephrin A3)
- MAPK3 (mitogen-activated protein kinase 3)
- PDCD4 (programmed cell death 4)
- F3 (coagulation factor III, tissue factor)
- ENTPD6 (ectonucleoside triphosphate diphosphohydrolase 6)
- SCN1B (sodium voltage-gated channel beta subunit 1)
- MVD (mevalonate diphosphate decarboxylase)
- HPS1 (HPS1 biogenesis of lysosomal organelles complex 3 subunit 1)
- KDM5A (lysine demethylase 5A)
- SEMA3F (semaphorin 3F)
- CERK (ceramide kinase)
- IRS2 (insulin receptor substrate 2)
- DST (dystonin)
- CRELD1 (CRELD disulfide isomerase 1)
- INO80D (INO80 complex subunit D)
- ADGRG1 (adhesion G protein-coupled receptor G1)
- ZER1 (zyg-11 related cell cycle regulator)
- AQP3 (aquaporin 3 (Gill blood group))
- IFIT5 (interferon induced protein with tetratricopeptide repeats 5)
- E2F4 (E2F transcription factor 4)
- SLC7A11 (solute carrier family 7 member 11)
- PIK3R3 (phosphoinositide-3-kinase regulatory subunit 3)
- KYAT1 (kynurenine aminotransferase 1)
- ZFTRAF1 (zinc finger TRAF-type and ring finger containing 1)
- GSTM2 (glutathione S-transferase mu 2)
- PAM (peptidylglycine alpha-amidating monooxygenase)
- PLEC (plectin)
- SEMA3B (semaphorin 3B)
- DDIT4 (DNA damage inducible transcript 4)
- SPTBN1 (spectrin beta, non-erythrocytic 1)
- S100A4 (S100 calcium binding protein A4)
- SLC17A5 (solute carrier family 17 member 5)
- GAMT (guanidinoacetate N-methyltransferase)
- CUL4B (cullin 4B)
- TUBGCP2 (tubulin gamma complex component 2)
- RRP12 (ribosomal RNA processing 12 homolog)
- HERC4 (HECT and RLD domain containing E3 ubiquitin protein ligase 4)
- ZNF688 (zinc finger protein 688)
- APP (amyloid beta precursor protein)
- MAFF (MAF bZIP transcription factor F)
- BTRC (beta-transducin repeat containing E3 ubiquitin protein ligase)
- CDYL (chromodomain Y like)
- TCP11L1 (t-complex 11 like 1)
- SUPT7L (SPT7 like, STAGA complex subunit gamma)
- PLEKHO1 (pleckstrin homology domain containing O1)
- IL27RA (interleukin 27 receptor subunit alpha)
- BBS9 (Bardet-Biedl syndrome 9)
- RNF6 (ring finger protein 6)
- LZTS3 (leucine zipper tumor suppressor family member 3)
- WWOX (WW domain containing oxidoreductase)
- MAPK7 (mitogen-activated protein kinase 7)
- STC1 (stanniocalcin 1)
- PDGFB (platelet derived growth factor subunit B)
- JRK (Jrk helix-turn-helix protein)
- GSK3A (glycogen synthase kinase 3 alpha)
- RARA (retinoic acid receptor alpha)
- MED28 (mediator complex subunit 28)
- IFT140 (intraflagellar transport 140)
- YTHDC1 (YTH N6-methyladenosine RNA binding protein C1)
- PLEKHF1 (pleckstrin homology and FYVE domain containing 1)
- CEMIP (cell migration inducing hyaluronidase 1)
- DUSP4 (dual specificity phosphatase 4)
- ENTREP1 (endosomal transmembrane epsin interactor 1)
- ZFPL1 (zinc finger protein like 1)
- ST3GAL5 (ST3 beta-galactoside alpha-2,3-sialyltransferase 5)
- SUGP1 (SURP and G-patch domain containing 1)
- MMP19 (matrix metallopeptidase 19)
- RAB6A (RAB6A, member RAS oncogene family)
- KLHL22 (kelch like family member 22)
- CRABP1 (cellular retinoic acid binding protein 1)
- CD44 (CD44 molecule (IN blood group))
- LINC03124 (long independently transcribed non-coding RNA 3124)
- DTX2P1-UPK3BP1-PMS2P11 (DTX2P1-UPK3BP1-PMS2P11 readthrough, transcribed pseudogene)
- GIT1 (GIT ArfGAP 1)
- CCNG2 (cyclin G2)
- ESR1 (estrogen receptor 1)
- ARFGEF2 (ARF guanine nucleotide exchange factor 2)
- EGFR (epidermal growth factor receptor)
- TAF1C (TATA-box binding protein associated factor, RNA polymerase I subunit C)
- CLPTM1 (CLPTM1 regulator of GABA type A receptor forward trafficking)
- CHKB (choline kinase beta)
- SYBU (syntabulin)
- UBE3A (ubiquitin protein ligase E3A)
- ETAA1 (ETAA1 activator of ATR kinase)
- MRPS12 (mitochondrial ribosomal protein S12)
- KDM2A (lysine demethylase 2A)
- PHLDA1 (pleckstrin homology like domain family A member 1)
- IL17RA (interleukin 17 receptor A)
- CYP1A1 (cytochrome P450 family 1 subfamily A member 1)
- LPIN1 (lipin 1)
- PMAIP1 (phorbol-12-myristate-13-acetate-induced protein 1)
- CGA (glycoprotein hormones, alpha polypeptide)
- FZD7 (frizzled class receptor 7)
- CRIP1 (cysteine rich protein 1)
- HLA-C (major histocompatibility complex, class I, C)
- PTPRF (protein tyrosine phosphatase receptor type F)
- LARP6 (La ribonucleoprotein 6, translational regulator)
- MAZ (MYC associated zinc finger protein)

Decreased expression (99):
- GYS1 (glycogen synthase 1)
- GALNT14 (polypeptide N-acetylgalactosaminyltransferase 14)
- PRSS22 (serine protease 22)
- MEIS2 (Meis homeobox 2)
- LINS1 (lines homolog 1)
- FGD6 (FYVE, RhoGEF and PH domain containing 6)
- ABCC4 (ATP binding cassette subfamily C member 4 (PEL blood group))
- ALG6 (ALG6 alpha-1,3-glucosyltransferase)
- SLC9A6 (solute carrier family 9 member A6)
- FAM50B (family with sequence similarity 50 member B)
- DZANK1 (double zinc ribbon and ankyrin repeat domains 1)
- CIT (citron rho-interacting serine/threonine kinase)
- HPSE (heparanase)
- QTRT1 (queuine tRNA-ribosyltransferase catalytic subunit 1)
- LOC390998
- ARHGEF16 (Rho guanine nucleotide exchange factor 16)
- SH3BGR (SH3 domain binding glutamate rich protein)
- EFHD1 (EF-hand domain family member D1)
- FAM86B1 (family with sequence similarity 86 member B1 (gene/pseudogene))
- ADPGK (ADP dependent glucokinase)
- NFS1 (NFS1 cysteine desulfurase)
- HEMK2 (HemK methyltransferase 2, ETF1 glutamine and histone H4 lysine)
- ZNF180 (zinc finger protein 180)
- FGGY (FGGY carbohydrate kinase domain containing)
- GATAD2A (GATA zinc finger domain containing 2A)
- BPGM (bisphosphoglycerate mutase)
- SLC6A14 (solute carrier family 6 member 14)
- SLC37A1 (solute carrier family 37 member 1)
- ZNF611 (zinc finger protein 611)
- IMPACT (impact RWD domain protein)
- FAAP24 (FA core complex associated protein 24)
- ZNF35 (zinc finger protein 35)
- KATNBL1 (katanin regulatory subunit B1 like 1)
- AXIN1 (axin 1)
- ZNF211 (zinc finger protein 211)
- BRD9 (bromodomain containing 9)
- GUCY1B2 (guanylate cyclase 1 soluble subunit beta 2 (pseudogene))
- CYP2J2 (cytochrome P450 family 2 subfamily J member 2)
- WDR46 (WD repeat domain 46)
- NUDT13 (nudix hydrolase 13)
- STBD1 (starch binding domain 1)
- LHPP (phospholysine phosphohistidine inorganic pyrophosphate phosphatase)
- F8 (coagulation factor VIII)
- CCDC92 (coiled-coil domain containing 92)
- MAP3K20 (mitogen-activated protein kinase kinase kinase 20)
- TMC7 (transmembrane channel like 7)
- ERCC8 (ERCC excision repair 8, CSA ubiquitin ligase complex subunit)
- AP1S1 (adaptor related protein complex 1 subunit sigma 1)
- UTP20 (UTP20 small subunit processome component)
- UROS (uroporphyrinogen III synthase)
- KIFAP3 (kinesin associated protein 3)
- CEP192 (centrosomal protein 192)
- ANKRD36 (ankyrin repeat domain 36)
- DDX6 (DEAD-box helicase 6)
- ZNF282 (zinc finger protein 282)
- ACADSB (acyl-CoA dehydrogenase short/branched chain)
- TAF5L (TATA-box binding protein associated factor 5 like)
- DVL1 (dishevelled segment polarity protein 1)
- GTF3C5 (general transcription factor IIIC subunit 5)
- UGGT2 (UDP-glucose glycoprotein glucosyltransferase 2)
- BAX (BCL2 associated X, apoptosis regulator)
- HIRA (histone cell cycle regulator)
- METTL8 (methyltransferase 8, tRNA N3-cytidine)
- GUSBP3 (GUSB pseudogene 3)
- ASPSCR1 (ASPSCR1 tether for SLC2A4, UBX domain containing)
- C1GALT1 (core 1 synthase, glycoprotein-N-acetylgalactosamine 3-beta-galactosyltransferase 1)
- PPP1R3C (protein phosphatase 1 regulatory subunit 3C)
- CFD (complement factor D)
- CLSPN (claspin)
- MITF (melanocyte inducing transcription factor)
- DTL (denticleless E3 ubiquitin protein ligase adapter)
- ARL15 (ARF like GTPase 15)
- MRPL52 (mitochondrial ribosomal protein L52)
- ITGA2 (integrin subunit alpha 2)
- LMNB1 (lamin B1)
- MRPL44 (mitochondrial ribosomal protein L44)
- GAR1 (GAR1 ribonucleoprotein)
- TARS2 (threonyl-tRNA synthetase 2, mitochondrial)
- MMD (monocyte to macrophage differentiation associated)
- COMMD10 (COMM domain containing 10)
- ECHDC3 (enoyl-CoA hydratase domain containing 3)
- MLYCD (malonyl-CoA decarboxylase)
- TPCN1 (two pore segment channel 1)
- TMEM184C (transmembrane protein 184C)
- GPR19 (G protein-coupled receptor 19)
- FKBPL (FKBP prolyl isomerase like)
- FPGT (fucose-1-phosphate guanylyltransferase)
- MKNK2 (MAPK interacting serine/threonine kinase 2)
- APH1A (aph-1A gamma-secretase subunit)
- GNL3LP1 (G protein nucleolar 3 like pseudogene 1)
- CORO1A (coronin 1A)
- MRM1 (mitochondrial rRNA methyltransferase 1)
- MAPKBP1 (mitogen-activated protein kinase binding protein 1)
- TUBA3C (tubulin alpha 3c)
- CUEDC1 (CUE domain containing 1)
- PRRG2 (proline rich and Gla domain 2)
- IFI6 (interferon alpha inducible protein 6)
- IGFLR1 (IGF like family receptor 1)
- DLEU2 (deleted in lymphocytic leukemia 2)
